CPC003 PC3 24H-gw 6471-10.0
Homo sapiens, Enrichr library LINCS L1000 Chem Pert

Set type: genes differentially expressed after treatment with a drug or compound
Resource: https://clue.io/

Up-regulated or higher (16):
ADH5, ASRGL1, C2CD5, CCND1, CDH3, CDHR1, CEP76, CHRNG, CROCC, DRD2, ERLIN1, GRID2, MAIP1, MVB12B, PPARG, SNCA

Down-regulated or lower (4):
NCK2, PPP2R5D, HSPG2, KIAA0509
